Organism: Homo sapiens
Source: Harmonizome dataset LINCS L1000 CMAP CRISPR Knockout Consensus Signatures
Set type: gene perturbation
Association: gene-gene associations by differential expression of gene A following perturbation of gene B
Measurement: gene expression by L1000 assay

Increased expression (250):
CXCL14, SPINK1, F3, SFN, FCGBP, SERPINA1, OLFM4, SLC5A6, IGFBP5, ALB, FABP1, RNASE1, EPHX1, AFP, SERPINF1, TMT1A, S100A2, CST3, SELENOP, POLR2D, IL17RB, AMBP, SERPINB5, SATB2, CLCA1,
AK4, APOH, AHSG, PCK1, ANPEP, PITX3, SDC4, LYN, GNA11, APOA2, COL6A2, AKR1B10, MBL2, MT1E, SLC26A3, MMD, ADORA2B, S100A7, PEG3, TTR, EMP3, NDN, SRC, NHS, DCXR,
CDC20, FGFR3, AKR7A2, ITIH2, RUBCNL, HNMT, H1-0, ECHDC2, CHFR, ADH1C, IMPA2, APOB, SDC2, DSP, HELLS, ECI2, IGFBP1, PAH, SERPIND1, SLC2A4RG, KRT23, NANOG, ALDH1L1, KRT1, HPGD,
CLC, KRT2, CDH1, TST, ASPH, MKNK1, ALDH2, PID1, MSX1, LSM5, KRT5, TFPI, FST, SMC1A, PFKL, SLC66A2, RCAN1, RAPSN, ATP5F1D, NDRG2, KRT6B, FCGRT, PBLD, FAM162A, NUCKS1,
AREG, PLOD2, SDC1, FMO5, NUDT11, SAMSN1, ARSL, R3HDM4, ACSL5, GPX4, TSNAX, KRAS, ADI1, TGFBR3, TOX3, EPAS1, SLC26A2, MPC2, EMP1, SIRT3, TSPAN5, ZBTB18, SLC39A14, NRGN, CRABP1,
NINJ2, STXBP2, RORA, SLC25A1, MUC2, DHRS11, AKIRIN1, MXRA8, PPT1, SPINK4, APOA1, KRT8, CD209, NSMF, F13A1, UGT2B15, JUND, AMIGO2, ATP6V0E2, BAMBI, LMO3, RFNG, ETFB, PRDX2, SLC47A1,
UQCRC1, REG3A, MBOAT7, NSL1, MST1, CNTNAP2, ACTN1, PLPP3, FADS1, SYNE3, AKAP1, TCFL5, SLC16A1, ANXA6, RTL8C, CCL13, TARDBP, LEFTY1, FASN, BSG, EIF5A, DCT, DUT, PRKDC, GATM,
UBE2E3, CHI3L1, IL6R, LMNB1, PMEL, ZG16, ALDH4A1, SNTB2, TNC, AP2S1, PER2, CPM, CAMK2N1, ADH5, TMEM164, FGL1, PADI2, AKR1C1, GPER1, LORICRIN, PECR, MT1X, EIF1AX, PRR7, PLS3,
SERPINB9, SCD, TSPAN4, ARG1, GPX2, APOM, PLN, CDCA4, TSPO, S100A10, CHPT1, OPHN1, EGR3, HSD11B2, TMEM38B, CDO1, RAB20, KLF13, AKR1C2, MT1G, WDR7, RIMS3, MAGT1, ASGR2, PCOLCE2,
ENO1, ACTN4, AMDHD2, GOLGA8A, TMEM63A, CRELD2, TUBB2A, ZW10, ANKRD10, RAMP1, TXLNA, PRODH, CXCL12, AZGP1, LY6H, TIPRL, TECR, SCN3A, PDPK1, AGT, ENAH, AGPAT2, KLF2, CAPZB, TXNDC9

Decreased expression (247):
MEIS1 ANXA3 TPD52L1 MAP7 EGFL6 FLRT3 EGR1 HSPA1A CYP4B1 GALNT7 MSMB CDKN1A PLK2 CSRP2 ANOS1 CITED2 CDH6 COL11A1 MNAT1 LAMP3 TCIM PTGER4 TSPAN13 CRYAB SLPI
ADAMTS1 SNAP25 CHAC1 WFDC2 IFI16 TNNC1 ST6GALNAC5 VLDLR VNN1 COG7 CYP1A1 SSBP2 CPB1 ADGRL2 ITPRID2 EHD3 ARHGEF3 MAGEA3 TGM2 MYOF IFI27 MSLN ALCAM P2RX5 ERBB3
GSTP1 TRIM22 SLC1A1 CALB1 RTCA SYT1 NEFH NFKBIE CYP1B1 ARMCX2 CALCRL TENT5A ARHGAP29 AUTS2 GALNT14 TSPAN1 KCNJ16 CLDN1 UPK1B CCN2 SLC25A4 NAV3 LYPD1 EGR2 RIT1
B3GNT2 CCDC6 NBEA TTN CXCL11 VCAN PRAME SLC12A2 TNFSF10 NEU1 DNAJC12 SGK1 SCGB1A1 ADRB2 CLIC5 ZMAT3 H2BC5 IFT57 LAMB1 HLA-DRA KCNK3 IL32 CDR2L PREPL CD55
OSBPL10 KLK11 ZBED2 IER5 ADGRG2 PEA15 PTHLH MECOM DUSP10 NXN SERTAD2 BCAT1 GPRC5A LMO2 NOX4 RPS6KA2 INPP4B ATF3 RGCC CCL5 GRIA2 GPNMB CTTN BDNF PPP1R15A
HOXD3 HSPA6 STATH SCARB2 XPNPEP1 ADO NCK1 AMOTL2 SIK1 PLCB1 FZD2 SLC16A4 ARNT2 PAM KDM5D GASK1B PNMA8A EPHA2 NREP CDC42EP3 TACSTD2 MN1 KLK10 SLC35A3 IFI44
KRT13 RET FABP4 HLA-DPA1 PSMD5 CXCL10 KAZN DMTF1 FCN3 CEMIP MGLL DOCK9 ADAM10 NR4A2 TMEM243 SCUBE2 LGALS3BP HOXB7 WT1 SERPINB2 NEBL ALDH1A3 KCTD12 OXTR UBE2Q1
TSPAN12 ZFPM2 TDO2 NTS CELSR1 CARMIL1 FOLR1 SHROOM2 MAGED2 GMPR2 CEMIP2 PDE10A HSPB8 PHIP MTX2 NMD3 ALDH3B1 WIPI1 PIP MX1 CDK7 PAPSS2 TCTA TRIM38 ZNF185
BAZ2B RNF7 PDE4D RABGGTB LTBP2 KYNU TARS1 NUDT9 SCEL TAP1 KLHL41 CDH5 EIF1AY NTM PDZD2 PRKCH IQCK MAGEA4 TIMM9 NFATC3 GLRB SNAPC1 WWTR1 PPM1H CFB
PMAIP1 SORL1 ZYX YME1L1 LUM PGM3 CD40 DNAJA1 CANX ZNHIT6 RAB11FIP1 MINDY2 PLXNB2 TIMP1 AOPEP LIMA1 RC3H2 USP46 MMP10 TBK1 PFKP PLCB4

Set: ANGPTL2
angiopoietin-like 2. Angiopoietins are members of the vascular endothelial growth factor family and the only known growth factors largely specific for vascular endothelium. Angiopoietin-1, angiopoietin-2, and angiopoietin-4 participate in the formation of blood vessels. ANGPTL2 protein is a secreted glycoprotein with homology to the angiopoietins and may exert a function on endothelial cells through autocrine or paracrine action. [provided by RefSeq, Jul 2008] (NCBI Entrez Gene Database, 23452)
Link: https://ncbi.nlm.nih.gov/gene/23452
